Organism: Homo sapiens
Source: Harmonizome dataset NIBR DRUG-seq U2OS MoA Box Gene Expression Profiles
Set type: drug perturbation
Association: gene-drug perturbation associations by differential expression of gene following drug perturbation
Measurement: gene expression by RNA-seq

Increased expression (8):
- TRAP1 (TNF receptor associated protein 1)
- MYL6 (myosin light chain 6)
- ARF1 (ARF GTPase 1)
- SPATC1L (spermatogenesis and centriole associated 1 like)
- SRPK3 (SRSF protein kinase 3)
- ITGB1 (integrin subunit beta 1)
- RPLP1 (ribosomal protein lateral stalk subunit P1)
- MUC2 (mucin 2, oligomeric mucus/gel-forming)

Gene set: BB-01-IO76_1uM
Dose=1uM, Aspartic Acid (Novartis, 5960)
Link: https://pubchem.ncbi.nlm.nih.gov/compound/5960
